# CPC019 HA1E 6H-BRD-K34363599-10.0

Organism: Homo sapiens
Source: Enrichr library LINCS L1000 Chem Pert
Set type: genes differentially expressed after treatment with a drug or compound
Resource: https://clue.io/

Up-regulated or higher (123):
AAK1, ABCA5, ABCD3, ADCY2, ADCYAP1, ADD3, ADH5, AGO2, AKR1B1, AKR1C2, ALDH7A1, ALG8, AMDHD2, ANP32A, AP2S1, AP3S2, APOBR, APOE, APOOL, AQP1, ARHGAP33, ARHGAP35, ASRGL1, ATP1A1, ATP2A3,
ATP2C1, ATXN10, BBX, BCKDK, BCL10, BCLAF1, C5, CA4, CAT, CCDC144A, CCL25, CCL5, CCR6, CCR9, CD40, CD44, CDC27, CDC40, CDH3, CDHR1, CEP76, CFH, CLDN7, COL1A1, COL8A2,
CTBP2, CTF1, DCAF10, DDX28, DNMT3L, DPM2, EHMT1, ELAVL1, EMC7, EN1, EPOR, ESR1, EZH1, EZH2, FAM149B1, FAM153A, FBLN1, FBXL12, FBXO9, FERRY3, FOXC2, FSCN1, FTSJ1, GAPDH, GYS1,
HDAC6, HEMK1, HFE, HNF4G, HSD17B11, IGHM, ILK, IPO9, KCND3, KIF5C, KLHL26, LAP3, LSM14A, MAIP1, MAPRE3, MARS1, MICALL1, MNAT1, MPIG6B, MTHFD2, MVB12B, NOS3, NR0B2, OTULINL, PCDH7,
PHKB, PIGH, PLK1, PLS1, POLE2, PPP1CA, PRKAG2, PRPF18, PTK2B, RBM15B, RFC2, SLC19A4P, SLC38A6, SYK, TAF4, TBC1D1, UBE2C, UBQLN2, URI1, UTP14A, VWA7, ZNF821, ZNF83

Down-regulated or lower (44):
TMED10, BABAM2, PPP6R1, KRT31, CDC42BPA, EVA1B, CEP164, TP53BP1, IL16, SLCO5A1, TBC1D31, TOR1A, CD247, TMEM258, ARHGDIA, AICDA, FH, ABCE1, DHRS9, IDH3B, BTF3, ALG6, ADA, CEP135, COPB2,
BGN, PPP1R17, NPR2, EPS8L1, CANT1, STK10, CLDN18, GAPDH, CCNC, TJP1, DNPH1, PKLR, DHDDS, LYRM1, PIK3R4, GNAI3, CDH4, IDH1, RECK
